CPC013 HCC515 6H-BRD-K80786583-10.0
Homo sapiens, Enrichr library LINCS L1000 Chem Pert

Set type: genes differentially expressed after treatment with a drug or compound
Resource: https://clue.io/

Up-regulated or higher (55):
- ADCY2 (adenylate cyclase 2)
- AGL (amylo-alpha-1,6-glucosidase and 4-alpha-glucanotransferase)
- ALX3 (ALX homeobox 3)
- AMACR (alpha-methylacyl-CoA racemase)
- AMDHD2 (amidohydrolase domain containing 2)
- APEH (acylaminoacyl-peptide hydrolase)
- AQP1 (aquaporin 1 (Colton blood group))
- ARHGAP25 (Rho GTPase activating protein 25)
- AURKA (aurora kinase A)
- BABAM2 (BRISC and BRCA1 A complex member 2)
- BBX (BBX high mobility group box domain containing)
- BHLHE40 (basic helix-loop-helix family member e40)
- BUB1 (BUB1 mitotic checkpoint serine/threonine kinase)
- CA4 (carbonic anhydrase 4)
- CASP10 (caspase 10)
- CCL25 (C-C motif chemokine ligand 25)
- CCL5 (C-C motif chemokine ligand 5)
- CCNH (cyclin H)
- CCR9 (C-C motif chemokine receptor 9)
- CD40 (CD40 molecule)
- CD84 (CD84 molecule)
- CDHR1 (cadherin related family member 1)
- CLDN7 (claudin 7)
- CLN3 (CLN3 lysosomal/endosomal transmembrane protein, battenin)
- CROCC (ciliary rootlet coiled-coil, rootletin)
- CTRB2 (chymotrypsinogen B2)
- DAG1 (dystroglycan 1)
- DDX52 (DExD-box helicase 52)
- DHRS12 (dehydrogenase/reductase 12)
- DOK4 (docking protein 4)
- DSG2 (desmoglein 2)
- EHD1 (EH domain containing 1)
- EHMT1 (euchromatic histone lysine methyltransferase 1)
- EMC7 (ER membrane protein complex subunit 7)
- EPHA3 (EPH receptor A3)
- EPS8 (EGFR pathway substrate 8, signaling adaptor)
- FBXL12 (F-box and leucine rich repeat protein 12)
- FOXG1 (forkhead box G1)
- GHRHR (growth hormone releasing hormone receptor)
- GLP1R (glucagon like peptide 1 receptor)
- GNAI3 (G protein subunit alpha i3)
- GPATCH8 (G-patch domain containing 8)
- GREM2 (gremlin 2, DAN family BMP antagonist)
- GYPA (glycophorin A (MNS blood group))
- H4C4 (H4 clustered histone 4)
- HDAC6 (histone deacetylase 6)
- JADE2 (jade family PHD finger 2)
- NPBWR2 (neuropeptides B and W receptor 2)
- PAN2 (poly(A) specific ribonuclease subunit PAN2)
- PHKB (phosphorylase kinase regulatory subunit beta)
- PMP22 (peripheral myelin protein 22)
- PNLIPRP2 (pancreatic lipase related protein 2 (gene/pseudogene))
- PTK2B (protein tyrosine kinase 2 beta)
- RBM15B (RNA binding motif protein 15B)
- SSBP2 (single stranded DNA binding protein 2)

Down-regulated or lower (56):
WSB1, MFNG, IPO13, HUNK, COX7B, PTPN22, APMAP, PTPN13, RASGRP2, INPP5D, CUL9, IL22RA1, NOS2, BNIP3, OR7C1, PPIA, MPP3, ECPAS, IER3IP1, SHTN1, NQO2, HUS1, WWC2, ZFAND5, LPCAT4,
CXCR5, L1CAM, JUN, DTX2, PIGF, TCF12, PPID, RPAP1, DOCK6, TRMT5, TOX, KAT8, ID3, IQCH, DVL1, ATOSB, NR4A3, ID4, KCND3, HERPUD1, AP1S1, KIAA0319L, ITIH4, HLA-DRA, HNRNPA3,
YIPF1, COX7A2, WASHC3, PDIA5, LILRB3, KDM6A
